Set: CRCGN008_HEPG2_24H:P19
Species: Homo sapiens
Database: Harmonizome dataset Carcinogenome Chemical Perturbation Carcinogenicity Signatures
Description: nitrosoethylmethylamine 39.4 um perturbation at 24 h in HEPG2 (Carcinogenome)
Set type: small molecule perturbation
Association: gene-small molecule perturbation associations by differential expression of gene following small molecule perturbation
Measurement: gene expression by L1000 assay

Increased expression (46):
HEBP1 INPP4B ADRB2 CCNA1 HLA-DMA TATDN2 SNAP25 PPARG PPP1R13B CLPX STIMATE SSBP2 TIAM1 TXNL4B CD40 CDCA4 CYCS PTK2 MAPKAPK5 NLRP2B CHN1 YTHDF1 CCNF NPDC1 ZNF589
CERT1 TLR4 DDX10 TAC4 GATA4 EPHA3 NFATC4 NISCH RRS1 TBX3 EVL MBNL2 AGO4 MKRN2 APOC3 RFTN1 ANO1 ZNF232 NID1 LOC122526780 FMO3

Decreased expression (32):
- CCNB2 (cyclin B2)
- DERA (deoxyribose-phosphate aldolase)
- LDHD (lactate dehydrogenase D)
- C2CD5 (C2 calcium dependent domain containing 5)
- PCNA (proliferating cell nuclear antigen)
- GLOD4 (glyoxalase domain containing 4)
- PSMB10 (proteasome 20S subunit beta 10)
- MAPK13 (mitogen-activated protein kinase 13)
- SLC35F2 (solute carrier family 35 member F2)
- ZNF274 (zinc finger protein 274)
- CTNND1 (catenin delta 1)
- HMGCS1 (3-hydroxy-3-methylglutaryl-CoA synthase 1)
- SUPV3L1 (Suv3 like RNA helicase)
- CASP7 (caspase 7)
- CRK (CRK proto-oncogene, adaptor protein)
- ICAM3 (intercellular adhesion molecule 3)
- LSM5 (LSM5 homolog, U6 small nuclear RNA and mRNA degradation associated)
- PTPRK (protein tyrosine phosphatase receptor type K)
- HSPA8 (heat shock protein family A (Hsp70) member 8)
- FOS (Fos proto-oncogene, AP-1 transcription factor subunit)
- RBM15B (RNA binding motif protein 15B)
- CTSD (cathepsin D)
- TXNDC9 (thioredoxin domain containing 9)
- LRPAP1 (LDL receptor related protein associated protein 1)
- IDH1 (isocitrate dehydrogenase (NADP(+)) 1)
- CHIC2 (cysteine rich hydrophobic domain 2)
- BABAM1 (BRISC and BRCA1 A complex member 1)
- PKIG (cAMP-dependent protein kinase inhibitor gamma)
- SIN3B (SIN3 transcription regulator family member B)
- ITGB1BP1 (integrin subunit beta 1 binding protein 1)
- DDA1 (DET1 and DDB1 associated 1)
- COQ10B (coenzyme Q10B)
